Organism: Homo sapiens
Source: Enrichr library LINCS L1000 Chem Pert
Set type: genes differentially expressed after treatment with a drug or compound
Resource: https://clue.io/

Up-regulated or higher (111):
- NPHP4 (nephrocystin 4)
- CAPN10 (calpain 10)
- ZNF586 (zinc finger protein 586)
- TANK (TRAF family member associated NFKB activator)
- PPP1R14B (protein phosphatase 1 regulatory inhibitor subunit 14B)
- EP300 (EP300 lysine acetyltransferase)
- AK2 (adenylate kinase 2)
- CAPRIN1 (cell cycle associated protein 1)
- LOC145678
- CORO1A (coronin 1A)
- GAPDH (glyceraldehyde-3-phosphate dehydrogenase)
- RAD50 (RAD50 double strand break repair protein)
- UBE2C (ubiquitin conjugating enzyme E2 C)
- HIGD2A (HIG1 hypoxia inducible domain family member 2A)
- AASS (aminoadipate-semialdehyde synthase)
- PTK2B (protein tyrosine kinase 2 beta)
- BSPRY (B-box and SPRY domain containing)
- CRKL (CRK like proto-oncogene, adaptor protein)
- COPZ2 (coat protein complex I subunit zeta 2)
- CASC3 (CASC3 exon junction complex subunit)
- PLXNA1 (plexin A1)
- KHSRP (KH-type splicing regulatory protein)
- MS4A12 (membrane spanning 4-domains A12)
- CRELD2 (CRELD disulfide isomerase 2)
- TCP11L1 (t-complex 11 like 1)
- ATP6V0A1 (ATPase H+ transporting V0 subunit a1)
- CEBPZ (CCAAT enhancer binding protein zeta)
- FLJ42627 (uncharacterized LOC645644)
- CCR9 (C-C motif chemokine receptor 9)
- CPD (carboxypeptidase D)
- REG1CP (regenerating family member 1 gamma, pseudogene)
- PAX4 (paired box 4)
- ARHGAP19 (Rho GTPase activating protein 19)
- NTRK2 (neurotrophic receptor tyrosine kinase 2)
- SFRP1 (secreted frizzled related protein 1)
- DMWD (DM1 locus, WD repeat containing)
- SLC29A1 (solute carrier family 29 member 1 (Augustine blood group))
- PKP3 (plakophilin 3)
- MELK (maternal embryonic leucine zipper kinase)
- TJAP1 (tight junction associated protein 1)
- FBXL12 (F-box and leucine rich repeat protein 12)
- TRIM13 (tripartite motif containing 13)
- TBC1D1 (TBC1 domain family member 1)
- NOTCH1 (notch receptor 1)
- ANKRD12 (ankyrin repeat domain 12)
- CLN3 (CLN3 lysosomal/endosomal transmembrane protein, battenin)
- CR2 (complement C3d receptor 2)
- POU5F1P4 (POU class 5 homeobox 1 pseudogene 4)
- PLXDC1 (plexin domain containing 1)
- DSG2 (desmoglein 2)
- CEP104 (centrosomal protein 104)
- PHGDH (phosphoglycerate dehydrogenase)
- ADH5 (alcohol dehydrogenase 5 (class III), chi polypeptide)
- CFH (complement factor H)
- HOMER2 (homer scaffold protein 2)
- RFPL2 (ret finger protein like 2)
- BIRC2 (baculoviral IAP repeat containing 2)
- DTNA (dystrobrevin alpha)
- CACNA1G (calcium voltage-gated channel subunit alpha1 G)
- PARD3 (par-3 family cell polarity regulator)
- SLC22A1 (solute carrier family 22 member 1)
- HSPH1 (heat shock protein family H (Hsp110) member 1)
- DYNC1LI1 (dynein cytoplasmic 1 light intermediate chain 1)
- PSMB5 (proteasome 20S subunit beta 5)
- PRX (periaxin)
- LAP3 (leucine aminopeptidase 3)
- DPM2 (dolichyl-phosphate mannosyltransferase subunit 2, regulatory)
- HIGD1B (HIG1 hypoxia inducible domain family member 1B)
- DCAF11 (DDB1 and CUL4 associated factor 11)
- BNC2 (basonuclin zinc finger protein 2)
- HAVCR1 (hepatitis A virus cellular receptor 1)
- GTPBP1 (GTP binding protein 1)
- HADH (hydroxyacyl-CoA dehydrogenase)
- NREP (neuronal regeneration related protein)
- GRN (granulin precursor)
- CEP76 (centrosomal protein 76)
- CACNA1H (calcium voltage-gated channel subunit alpha1 H)
- HNF4G (hepatocyte nuclear factor 4 gamma)
- AP2S1 (adaptor related protein complex 2 subunit sigma 1)
- GTF2H3 (general transcription factor IIH subunit 3)
- CCL25 (C-C motif chemokine ligand 25)
- PLCE1 (phospholipase C epsilon 1)
- GPR107 (G protein-coupled receptor 107)
- AGL (amylo-alpha-1,6-glucosidase and 4-alpha-glucanotransferase)
- LMO4 (LIM domain only 4)
- DNMT1 (DNA methyltransferase 1)
- CRY2 (cryptochrome circadian regulator 2)
- DICER1 (dicer 1, ribonuclease III)
- ARHGEF3 (Rho guanine nucleotide exchange factor 3)
- ITGA2B (integrin subunit alpha 2b)
- EPHA3 (EPH receptor A3)
- RHOV (ras homolog family member V)
- RGS5 (regulator of G protein signaling 5)
- EPOR (erythropoietin receptor)
- TLCD3A (TLC domain containing 3A)
- CTF1 (cardiotrophin 1)
- DUSP5 (dual specificity phosphatase 5)
- EDA (ectodysplasin A)
- CD81 (CD81 molecule)
- ARHGAP22 (Rho GTPase activating protein 22)
- CHD1L (chromodomain helicase DNA binding protein 1 like)
- ADCYAP1 (adenylate cyclase activating polypeptide 1)
- HSP90B1 (heat shock protein 90 beta family member 1)
- PDK3 (pyruvate dehydrogenase kinase 3)
- IFT122 (intraflagellar transport 122)
- RFX1 (regulatory factor X1)
- ERGIC3 (ERGIC and golgi 3)
- APOE (apolipoprotein E)
- ZNF821 (zinc finger protein 821)
- SLC30A10 (solute carrier family 30 member 10)
- PRPF18 (pre-mRNA processing factor 18)

Down-regulated or lower (105):
DTNB, CACNA1I, ATP9A, APPBP2, GNA12, BUB1, ADD3, TP53BP1, SCARB1, ASAH1, ELP5, SIRAL2, FBRS, HAND2, RECK, CPNE6, CYP2A7, ATF7IP, GATA3, POP4, INPP1, DNMBP, CCL18, GCNT3, DNASE1L1,
COPB2, ADAMTS2, CCN2, SKIC2, BABAM2, RALA, FBLN1, DPH2, TMEM230, TNF, ATP6V0E1, CAPNS1, CHD7, DHRS9, ATG3, SMNDC1, FAM20B, ZNF274, TWF2, NALF2, STAT5B, PIK3R4, FXR1, PARP2, CSH1,
CD7, GAB2, DDX3X, CISD1, CHD9, HTT, AGBL2, B4GALT7, ASB1, BNIP3L, MFNG, CAPRIN2, ACOT7, H2BC5, AICDA, EIF2B1, MAPKAPK2, QTMAN, PDE4DIP, CD8B, ADCY2, ARHGAP25, OXA1L, FPR3, TXNL4B,
FGA, CHKA, CLUL1, CLDN11, API5, CYTL1, FGFR2, GPR18, AKTIP, PFKL, ENPP1, ASS1, CACNB1, LPGAT1, NUS1P3, HROB, ATP6V0A2, EML4, AUP1, FMO2, CCR1, ALDH6A1, ESS2, CLN3, FASTKD1,
EGFR, CALM1, CNTNAP1, CDH4, ACAT1

Gene list: CPC012 HA1E 6H-t5212475-10.0
